# Concomitant Smad4 Enterocyte Adenoma GSE102171 2

Organism: Mus musculus
Source: Enrichr library RNAseq Automatic GEO Signatures Mouse
Set type: genes differentially expressed between conditions of a GEO RNA-seq study

Up-regulated or higher (250):
1700007E05Rik 1810009A15Rik Aaas Aarsd1 Abcc1 Abcc4 Adpgk Adrm1 Aen Agpat5 Alg8 Areg Atg9b Atp1b3 Bacc1 Bag2 Bax Bola1 Bora Bysl C1qbp Ca12 Cactin Ccdc124 Ccdc137
Ccdc86 Cd177 Cdc34 Cdc6 Cdk2ap1 Cks1b Cldn2 Ctu2 D930048N14Rik Dazap1 Dctd Dcun1d5 Ddit4l Ddx11 Ddx18 Ddx20 Ddx39a Ddx51 Dhx33 Dna2 Dnaaf5 Dnajc2 Dnph1 Dph2 Dtymk
Eed Eftud2 Egr1 Eif2b3 Elac2 Enpp1 Ephx1 Epop Etv4 Etv5 Exosc1 Exosc2 Exosc8 Faap100 Faim2 Fam20c Fanca Fastkd2 Fgfbp1 Fpgs Fstl4 Ftsj3 Fzd2 Fzd7 Gadd45gip1
Gar1 Gch1 Gnl3 Gpatch4 Gpn1 Grwd1 Gtse1 Gusb Haus6 Hgh1 Hirip3 Hnrnpa0 Hspbp1 Ifitm3 Ifrd2 Igsf8 Inka2 Ipo4 Irf2bp1 Isyna1 Itga5 Jmjd6 Kazn Kcnn4 L3mbtl2
Lamc1 Lrfn4 Lrp8 Lrwd1 Lsg1 Lsm2 Lsm4 Ltf Lyar Maged1 Mak16 Map1s Mboat1 Lpcat4 Med21 Mif Mmp14 Mogs Mpp3 Mpzl1 Mpzl3 Mrpl38 Mrpl52 Mrps18b Mrto4
Msto1 Mybbp1a Myef2 N4bp3 Nat10 Nhp2 Nip7 Nle1 Nme1 Noc2l Noc4l Nol10 Nolc1 Nop2 Nop56 Noxa1 Nsl1 Nsun5 Nudc Nup85 Nup93 Pdgfa Pelp1 Pgp Phf21b
Phgdh Phlda2 Phlda3 Piezo1 Pin1 Pinx1 Pir Pitx1 Plekhj1 Plk2 Plxna1 Pmepa1 Polr1e Polr3e Ppan Ppid Ppl Ppm1g Ppp1r14b Pprc1 Prmt2ip Psrc1 Ptk7 Pusl1 Pwp2
Qsox2 R3hdml Rad9a Ranbp1 Rbm28 Recql4 Rhbdf1 Rhbdf2 Rnaseh2c Rpf2 Rrm2 Rrp12 Rrp1b Rrp8 Rrp9 Rrs1 Sapcd2 Sdc1 Selenoh Sesn2 Setd6 Sf3a2 Sf3b4 Sf3b5 Shmt2
Sigmar1 Slc20a2 Slc5a3 Slc7a5 Smn1 Smoc2 Smpd4 Smyd5 Snhg16 Snrpa Snrpa1 Spry4 Srm Srsf9 Ssbp4 Tacc3 Tbrg4 Tcof1 Tedc2 Tfdp1 Tgfbr2 Thoc1 Thop1 Thyn1 Timm23
Tmem132a Tmem43 Tnfrsf12a Tomm40 Traip Trip13 Trmt2a Trmt61a Tsr1 Ttll12 Tubg1 Urb1 Utp4 Wdhd1 Wdr12 Wdr74 Wdr75 Yars2 Yrdc Zfas1 Zfp219 Zmat3 Znhit6 Zpr1 Zwilch

Down-regulated or lower (250):
2900026A02Rik, AA986860, Abat, Abhd14b, Abhd18, Abhd2, Acad11, Ace, Ace2, Acsf2, Ada, Akap13, Akr1c14, Aldh1l1, Aldh3a2, Aldh6a1, Ank3, Apoc2, Apoc2l, Apol9b, Arg2, Arhgap12, Arhgap18, Asah2, Atxn1,
B4galt5, Bckdha, Bend7, Bnip5, Bst1, Ca4, Calcoco1, Cat, Ccdc186, Ccdc198, Ccl5, Ccng2, Cdc42ep2, Cdhr2, Chdh, Chmp4c, Chpt1, Cideb, Cidec, Cish, Clca1, Clec2h, Clic5, Clybl, Cmpk2,
Cndp2, Cobl, Cox7a1, Cpeb2, Cpeb4, Cracd, Crat, Crebrf, Cth, Cyp2c29, Cyp4v3, Cytip, Ddx60, Dgkd, Dlg3, Dpep1, Dpp4, Dpyd, Dram2, Dst, Eepd1, Efna1, Ehhadh, Enpep, Epb41l3,
Erbb3, Espn, Fahd1, Fam110c, Farp2, Fbxl20, Fbxl3, Fbxo25, Fer1l6, Fgl2, Fmn1, Fmo4, Fmo5, Fosl2, Gal3st1, Gk, Glod5, Glrx, Gm5431, Gpr160, Gprin3, Gvin-ps5, Hagh, Hnf4g, Hpgd,
Id2, Ifit1bl1, Il10rb, Insr, Iqgap2, Itpr2, Itpripl2, Iyd, Jak2, Kalrn, Mpp1, Kif21b, Klf6, Klf7, Lama3, Lgals3, Lrp1, Lrrc75a, Ly6m, Lysmd3, Macrod1, Maf, Malrd1, Maob, Map3k13,
Marchf8, Mcur1, Mep1a, Mertk, Mgat3, Mme, Mtm1, Mtmr6, Mxd1, Mxi1, Naprt, Narf, Nbr1, Ndfip1, Ndrg3, Ngly1, Nipsnap3b, Nr3c2, Nt5e, Nudt4, Id3, Otc, Papss1, Pcmtd2, Pcyt1a,
Pde9a, Pdk2, Pdzd2, Pfkfb4, Pgam1-ps2, Pgpep1, Phactr2, Phyh, Pink1, Pipox, Plbd1, Pof1b, Ppard, Ppargc1a, Prkcz, Prlr, Prss23, Prxl2b, Ptgr2, Ptk2b, Pttg1ip, Pxdc1, Pmp22, Pxmp4, Pyroxd2,
Rab17, Rab43, Rab5b, Rbl2, Retreg1, Rfk, Rhoq, Scin, Selenbp1, Selenop, Sertad2, Sesn1, Sgms2, Siae, Sis, Slc10a5, Slc15a1, Slc1a1, Gda, Slc25a24, Slc26a2, Slc28a1, Slc28a2, Slc2a5, Slc35f5,
Slc35h1, Slc51a, Slc51b, Slc5a1, Slc5a8, Slc6a19, Slc6a20a, Slc6a4, Slc7a9, Slc9a3, Slitrk6, Smad4, Smim24, Smpdl3a, Snap29, Snx29, Socs2, Sowaha, Sox6, Specc1l, Spink1, St3gal4, Sult1b1, Sult1d1, Svip,
Tbcel, Tbx3, Tcn2, Tesk2, Tgfbi, Tmem117, Tmem184a, Tmem236, Tmem98, Tmlhe, Tnfaip3, Tnfaip8l3, Tnfsf10, Tns4, Tom1l2, Ttc38, Ttc39c, Ugt2a3, Usp2, Vwa5a, Ypel5, Zbtb20, Zfyve1, Zhx1, Zmiz1

Study: GSE102171
